BRD-K58938839_-666_MCF7_6.0_h_10.0_um
Homo sapiens, Harmonizome dataset LINCS L1000 CMAP Signatures of Differentially Expressed Genes for Small Molecules

Set type: small molecule perturbation
Association: gene-small molecule associations by differential expression of gene following small molecule perturbation
Measurement: gene expression by L1000 assay

Increased expression (33):
AKR1C3 ALDH1A1 AMIGO2 ARID5B C3 CD24 CD59 CDH11 CLIC4 EGFR FGFBP1 GAS1 GCLC GSAP HMGCS1 IER2 IFITM1 IFITM2 IFITM3 INHBA KRT5 KRT6B LAMC2 MAP7 PDLIM5
PXDN SERPINB5 SERPINE2 SFN SLPI TNFAIP6 VSNL1 VTCN1

Decreased expression (18):
FGG, HLA-DPA1, CA2, LRRC41, PTN, EVI2A, SRGN, GREB1, PROM1, PAEP, ZNF423, SRPX, THBD, FAM107A, PLIN2, G0S2, 1060P11.3, BAG3
